# CPC003 HA1E 24H-vesamicol-10.0

Organism: Homo sapiens
Source: Enrichr library LINCS L1000 Chem Pert
Set type: genes differentially expressed after treatment with a drug or compound
Resource: https://clue.io/

Up-regulated or higher (89):
- VCL (vinculin)
- COCH (cochlin)
- PAX4 (paired box 4)
- AOX1 (aldehyde oxidase 1)
- NPHS1 (NPHS1 adhesion molecule, nephrin)
- SIGLEC8 (sialic acid binding Ig like lectin 8)
- HUS1 (HUS1 checkpoint clamp component)
- ANK1 (ankyrin 1)
- PTMA (prothymosin alpha)
- ACTL7A (actin like 7A)
- LETM1 (leucine zipper and EF-hand containing transmembrane protein 1)
- PLXNB2 (plexin B2)
- MARS1 (methionyl-tRNA synthetase 1)
- ADCY9 (adenylate cyclase 9)
- SNAP25 (synaptosome associated protein 25)
- PMP22 (peripheral myelin protein 22)
- ETS1 (ETS proto-oncogene 1, transcription factor)
- BRD3OS (BRD3 opposite strand)
- TBC1D1 (TBC1 domain family member 1)
- INTS9 (integrator complex subunit 9)
- PID1 (phosphotyrosine interaction domain containing 1)
- RBKS (ribokinase)
- CDH3 (cadherin 3)
- TGFBR2 (transforming growth factor beta receptor 2)
- IDS (iduronate 2-sulfatase)
- NRIP3 (nuclear receptor interacting protein 3)
- CXCL2 (C-X-C motif chemokine ligand 2)
- WSB1 (WD repeat and SOCS box containing 1)
- TCEAL4 (transcription elongation factor A like 4)
- ARHGAP33 (Rho GTPase activating protein 33)
- KDM5B (lysine demethylase 5B)
- TDRD3 (tudor domain containing 3)
- ID4 (inhibitor of DNA binding 4)
- CYP1A2 (cytochrome P450 family 1 subfamily A member 2)
- CHAC1 (ChaC glutathione specific gamma-glutamylcyclotransferase 1)
- FXYD7 (FXYD domain containing ion transport regulator 7)
- GATA1 (GATA binding protein 1)
- PSMD10 (proteasome 26S subunit, non-ATPase 10)
- PLEKHH3 (pleckstrin homology, MyTH4 and FERM domain containing H3)
- TJAP1 (tight junction associated protein 1)
- ZWINT (ZW10 interacting kinetochore protein)
- DCAF11 (DDB1 and CUL4 associated factor 11)
- IL20RA (interleukin 20 receptor subunit alpha)
- WASHC4 (WASH complex subunit 4)
- KIAA0509
- MPP3 (MAGUK p55 scaffold protein 3)
- TAPBPL (TAP binding protein like)
- TAF6 (TATA-box binding protein associated factor 6)
- NPBWR2 (neuropeptides B and W receptor 2)
- PLCE1 (phospholipase C epsilon 1)
- LHX1 (LIM homeobox 1)
- NPM3 (nucleophosmin/nucleoplasmin 3)
- PATJ (PATJ crumbs cell polarity complex component)
- IL16 (interleukin 16)
- PPP6R1 (protein phosphatase 6 regulatory subunit 1)
- IL22RA1 (interleukin 22 receptor subunit alpha 1)
- OASL (2'-5'-oligoadenylate synthetase like)
- NRG1 (neuregulin 1)
- CYP2E1 (cytochrome P450 family 2 subfamily E member 1)
- CRTAP (cartilage associated protein)
- RRP1B (ribosomal RNA processing 1B)
- PUS7L (pseudouridine synthase 7 like)
- WASHC3 (WASH complex subunit 3)
- INO80B (INO80 complex subunit B)
- CEP76 (centrosomal protein 76)
- PRPF18 (pre-mRNA processing factor 18)
- CDC14A (cell division cycle 14A)
- PRKD3 (protein kinase D3)
- TBX10 (T-box transcription factor 10)
- TIMP3 (TIMP metallopeptidase inhibitor 3)
- PDE4DIP (phosphodiesterase 4D interacting protein)
- OSBPL7 (oxysterol binding protein like 7)
- NR4A2 (nuclear receptor subfamily 4 group A member 2)
- ACBD3 (acyl-CoA binding domain containing 3)
- ATP1B1 (ATPase Na+/K+ transporting subunit beta 1)
- SYNRG (synergin gamma)
- NPAS2 (neuronal PAS domain protein 2)
- ARHGAP12 (Rho GTPase activating protein 12)
- KIAA0894
- IFT74 (intraflagellar transport 74)
- CAST (calpastatin)
- CPD (carboxypeptidase D)
- HBB (hemoglobin subunit beta)
- H2BC8 (H2B clustered histone 8)
- ARID4B (AT-rich interaction domain 4B)
- IGHMBP2 (immunoglobulin mu DNA binding protein 2)
- DEFB1 (defensin beta 1)
- NPM1 (nucleophosmin 1)
- SPICE1 (spindle and centriole associated protein 1)

Down-regulated or lower (40):
- ESRRA (estrogen related receptor alpha)
- CLDN7 (claudin 7)
- CYP2A7 (cytochrome P450 family 2 subfamily A member 7)
- C6orf62 (chromosome 6 open reading frame 62)
- SERPINB3 (serpin family B member 3)
- APRT (adenine phosphoribosyltransferase)
- SLC38A6 (solute carrier family 38 member 6)
- ARHGAP28 (Rho GTPase activating protein 28)
- DEPDC5 (DEP domain containing 5, GATOR1 subcomplex subunit)
- HDGFL3 (HDGF like 3)
- SLC30A10 (solute carrier family 30 member 10)
- SHB (SH2 domain containing adaptor protein B)
- EHMT1 (euchromatic histone lysine methyltransferase 1)
- DPY19L2P2 (DPY19L2 pseudogene 2)
- NTRK2 (neurotrophic receptor tyrosine kinase 2)
- MYDGF (myeloid derived growth factor)
- EPHA7 (EPH receptor A7)
- CHL1 (cell adhesion molecule L1 like)
- CDK5RAP3 (CDK5 regulatory subunit associated protein 3)
- EIF2D (eukaryotic translation initiation factor 2D)
- CA12 (carbonic anhydrase 12)
- HADHB (hydroxyacyl-CoA dehydrogenase trifunctional multienzyme complex subunit beta)
- MMP1 (matrix metallopeptidase 1)
- KNOP1 (lysine rich nucleolar protein 1)
- CCL18 (C-C motif chemokine ligand 18)
- SATB1 (SATB homeobox 1)
- CCDC33 (coiled-coil domain containing 33)
- CACNB1 (calcium voltage-gated channel auxiliary subunit beta 1)
- PLP1 (proteolipid protein 1)
- PPP2R3C (protein phosphatase 2 regulatory subunit B''gamma)
- DSCR4 (Down syndrome critical region 4)
- ABCG1 (ATP binding cassette subfamily G member 1)
- AKAP1 (A-kinase anchoring protein 1)
- CEP135 (centrosomal protein 135)
- DNPH1 (2'-deoxynucleoside 5'-phosphate N-hydrolase 1)
- BNC2 (basonuclin zinc finger protein 2)
- CCR3 (C-C motif chemokine receptor 3)
- CAPRIN2 (caprin family member 2)
- PRKCQ (protein kinase C theta)
- H3C11 (H3 clustered histone 11)
